# MCF7 ENTACAPONE 100NM 24H

Organism: Homo sapiens
Source: Enrichr library Sciplex Drug Perturbation Signatures 2025
Set type: genes differentially expressed after treatment with a drug or compound
Resource: https://jaspar.elixir.no/

Up-regulated or higher (499):
MRPS11 TRIM56 CLSTN2 BTF3L4 TSTD2 RBM3 USP33 RPL18 ELP2 NELFCD CENPP AGR3 METRN RPS24 CTNNB1 ATP6V0D1 PLOD3 RTF1 PLD3 ANXA7 DCUN1D4 NFATC3 TPM4 FBXW7 LRRC1
PALS1 PLEKHA5 CUL3 FAU RABGAP1L ANP32B HMCN1 PARD6B TFF1 ITPKC SIDT1 TXNIP IKBKB VPS72 HERC4 DNASE2 CALML5 KCNK1 COL4A5 LRRC28 HNRNPUL1 MUC5B SCAI HIVEP3 PATJ
MRTFB TFF3 RABEP1 TP53 RNPS1 ARMC9 ITGB5 RPS2 SNU13 ENAH RPS18 THBS1 NAP1L1 SUCO SLC35A4 WDR43 NCKAP1 ZFP64 EIF4EBP2 ZMYM2 SINHCAF JAK1 HNRNPL TMSB10 RNF43
PRLR GLE1 GPD2 SPNS1 PTMS HERC6 SBF2 CSRP1 RPS14 SERF2 UGCG SETDB1 COX5B PPFIBP1 SLC25A16 RNF213 TBC1D9B NPNT CLSPN ST6GALNAC2 REPS2 STAMBP COMMD1 IP6K1 YWHAB
RPSA ADNP H3-3B SLC4A10 MYH10 ATRAID XKR6 ZNF217 BBX P4HA1 VPS13B HECW2 PCF11 COX8A NEO1 PPP4R3A SH3BP5 YTHDF3 PPP1CA CCDC125 EMC4 CNPY2 AMFR HS2ST1 FRK
UBE2E2 EIF2AK1 TIMP3 RPL15 SLC39A6 MCL1 RPS3A RPL23 TARS2 SIAH2 RPL35 GLRA3 SLC24A3 DSG2 ATP5MC3 BOD1L1 DCAF11 U2SURP CHURC1 PPIG MYL6 NAALADL2 GATAD1 POLE2 PRELID1
PLXDC2 EIF3H PRKAR1A PRKCI SET RPL19 CEMIP2 APOD SEC23A KIAA0513 RPS12 FAF1 FGF12 ATP5F1E MCC RHPN2 PDS5A MYO1D CAND1 HNRNPA1 OFD1 DENND4A PRKD2 MGLL RPS13
ARID3A NCOA3 CHST15 DSCAM LGR4 ZNF43 PAPSS2 MTA3 ZFR ARCN1 SF3B1 USP1 LY6E RIMS4 UGDH RNASE1 ZNF394 RNF26 TPM3 TCTN3 KIF21A KMT2A APRT TMED10 RHOBTB3
BLTP3A BABAM2 STAT1 CA5B YWHAZ SPOP MAVS HLA-E ARTN PACSIN2 ELF2 RLF RPS20 TMSB4X MAGT1 RAD21 MYH9 PRDM6 CDR2 TAOK1 HNRNPU BASP1 LGALS3BP PCED1B PCNX2
CTSD GPRC5A ISG20L2 ANAPC11 CHEK2 LITAF NEK7 NAV2 DEK PTEN MICALL2 RPLP0 RPS19 DENND4C EXOC1 RETREG1 LAMP2 COBLL1 NECTIN2 USP34 PFN1 MAN2A1 ARF1 PRR14L VCL
BMPR2 KEAP1 P4HB RPL18A EFL1 PI4KB RPL32 HTATSF1 KANSL1 KDM4C RPS25 RCL1 SH3RF1 ATOSA MSI2 IFI6 RPS5 RPLP1 PIK3C2B EPHA4 SYNE2 B4GALT1 PPM1K ICE2 KIAA0232
RPS21 MLXIP UTRN NAV1 DCAF7 RSBN1L HIPK3 NT5C3A USP48 CCNYL1 FANCL LDLRAD4 GNB1 MYO5C ERBB3 MBD5 RANBP17 ABHD18 BARD1 DDX52 PTBP3 FLOT2 HRNR NEDD8 MAN1A2
WDR82 RORA ZNF91 ITGAV CD151 RTN3 RAB10 KRT18 SLC7A2 MALRD1 WWTR1 ALDH7A1 PSMA3 BSG SIMC1 MRPL13 NEBL DSTN CHD1 PRXL2A CEP350 LDLR LARP1 CCSER2 STRN
TNRC18 DYNLL2 USP22 BTBD9 PRDX5 RPS6 ELOVL6 FTSJ3 FNDC3B COX4I1 KAZN MKI67 AKAP11 RERE MLPH OAS3 PPP2R3C TOB1 COL18A1 NIPSNAP2 NUP153 FOXRED2 GABPB1 CD164 CTNND2
BCAR3 ANK3 DLG1 ACBD3 IFI27 UBE2I MED13L THSD4 ARID2 LEPROT ARHGAP11A ARID4B E2F3 ELOVL7 RPS16 DDX24 BTBD7 KIAA1191 PUM1 PCNX1 COBL DIP2C CCDC148 HPCAL1 PTPRA
NUCKS1 ANAPC16 ATL2 NUFIP2 RPL11 RPS17 ADIPOR2 PLA2G12A RAPH1 AP1G1 DAAM1 SAMD12 CHLSN PTTG1IP DHX29 RPS3 POGZ BMP7 SEMA3C TPD52 GAPDH RPL12 LOXL1 PISD CMBL
RAD51C FAM193A ANKIB1 RPL38 SKIL JMJD1C LOC112694756 ROCK2 TRPM7 DIP2A SRSF4 MBTPS1 MAPK6 RPS7 SYT12 TUBD1 RDX SPECC1 DDX60 CLASRP TRPC4AP GINM1 RPS9 TCFL5 RPL36
YY1 EXT1 ERC2 SLC38A1 ARL15 SCFD1 XBP1 GPC6 NRIP1 RPL10A ANXA2 RPL3 DTNB PTPRD NRP1 EPB41L5 MAPT RUNX1 MBNL1 RAN GPAA1 EEF2 RPS6KA3 FOXO3 UBR5
DCAF5 ACTG1 ZZZ3 RNF24 ST8SIA4 ERCC1 GREB1 HIF1A FBXW11 KRT8 RSL24D1 SQSTM1 PNPT1 DENND2C RCOR1 PDAP1 CST3 LIMS1 TNRC6B ZNF644 SLC39A11 FBXO9 CREB1 NAA38 IRS2
LATS2 IFITM3 HIBCH PTPN1 TRIQK CDC27 TCF12 MIB1 PIK3CB PARP14 ZFP36L1 CCT5 IRX3 GOLM2 CENPB RACK1 KLF6 SPTAN1 MRTFA RPL28 SSH2 ABHD17B USP32 RPL23A

Down-regulated or lower (499):
AATF, ABCA5, ABCC1, ABCC5, ACBD6, ACIN1, ACSL3, ACTR2, ADAM10, ADAMTS19, ADARB1, ADCY1, AFF1, AGAP1, AGPAT2, AK1, AKIRIN1, AMZ1, ANKFY1, ANKLE2, ANKRD11, ANKS1B, ANO10, AOPEP, AP3B1,
APP, APPBP2, ARFGEF1, ARHGAP10, ARHGAP35, ARHGEF28, ARL8B, ARMC8, ARMH3, ARRB1, ASCC3, ASH1L, ATAD2, ATP1A4, ATP1B3, ATP5F1B, ATP6AP1, ATP6AP2, ATP9A, ATRNL1, ATXN1, ATXN2, ATXN7L1, AUTS2, B3GAT3,
BAZ1B, BCAP31, BCAS3, BCAS4, BCL7C, BDP1, BMPER, BRCA1, BRD4, BRIP1, CA12, CABLES1, CALCR, CALM1, CANX, CASK, CBFA2T2, CCDC14, CCSER1, CCT3, CCT6A, CD81, CDC123, CDC73, CDH15,
CDK4, CDKAL1, CDPF1, CDV3, CEACAM5, CELF1, CENPK, CEP128, CEP192, CEP89, CGGBP1, CHCHD3, CHD7, CHD9, CHSY1, CIP2A, CKAP5, CLDN4, COG5, COP1, COPB1, COPE, CPSF2, CTCF, CUX1,
CYFIP1, CYP1B1, CYRIB, DAG1, DCUN1D1, DDB2, DDX41, DDX6, DGKZ, DHCR7, DHDDS, DIAPH1, DIDO1, DIP2B, DLG5, DLGAP3, DNAAF2, DNAJC6, DNASE1L1, DOCK6, ECPAS, EEA1, EIF3A, EIF3I, EIF4G1,
EIF4G3, ELOF1, EMCN, EMSY, ENO1, ENOSF1, ERBB4, ERGIC1, ERH, ERO1A, ESR1, EVL, EXD3, EXOC6B, FAF2, FAM120C, FAM53C, FANCA, FASN, FKBP3, FLNA, FMN1, FNBP1, FNBP4, FOXJ3,
FXYD3, FZR1, GAPVD1, GATA3, GCN1, GFRA1, GNAS, GNPTAB, GOLGA4, GPBP1, GPHN, GRB2, GRHL2, GSE1, GSPT1, GTF2IRD1, H1-10, HCFC1, HDAC2, HDHD3, HDLBP, HECTD1, HIPK2, HM13, HNRNPA2B1,
HP1BP3, HSDL2, HSP90AA1, HSP90AB1, HSPB1, HSPH1, IGF1R, IGFBP5, IMMP2L, INPP4B, INVS, IPO9, ITFG1, JAK2, JARID2, KAT6B, KATNIP, KCNMA1, KDM3B, KDM5B, KIAA1671, KIF14, KIF2A, KIF5B, KMT5B,
KPNA1, KPNA3, KPNB1, KRCC1, KRT19, LAPTM4B, LARGE1, LLGL2, LMNA, LMNB1, LPCAT1, LRBA, LRP10, LRP1B, LRPPRC, LRRFIP2, LUZP1, MACF1, MACROD1, MACROD2, MAMLD1, MAP2K5, MAP3K11, MAP3K2, MAP3K3,
MAP4, MAP4K5, MAP7, MARK3, MAST4, MASTL, MBOAT1, MCM4, MDM4, MECP2, MED12, MED15, METAP2, MGAT4A, MIS18BP1, MKLN1, MLLT10, MMS19, MPDU1, MPP2, MREG, MROH1, MRPS25, MRPS5, MTCH2,
MTCL2, MTHFD1L, MTMR3, MTSS1, MUSK, MYCBP2, MYH14, MYO6, MYO9B, MZT2B, NCAM2, NCAPG2, NCKAP5, NCOA2, NEDD4, NEMF, NFX1, NHS, NHSL1, NIN, NIPBL, NOL11, NOP58, NOS1AP, NPDC1,
NR2C2, NRAS, NSD2, NSMCE2, NT5C2, NTN1, NUMA1, OGDH, OLA1, OSBPL10, PACS1, PARD3, PARN, PAXIP1, PBX3, PCDH7, PCYT1A, PDE8A, PEAK1, PFKFB3, PFKL, PHF14, PI4KA, PIAS2, PICALM,
PIEZO1, PILRB, PITPNA, PITPNC1, PKNOX1, PLCB1, PLEC, PMEPA1, PMM2, PMS2, POLK, POLR1A, POLR2L, PPM1E, PPP1R12A, PPP1R12B, PPP1R13B, PPP6R3, PRAG1, PRC1, PRDX2, PREX1, PRICKLE2, PRKAG2, PRKAR2A,
PRKCE, PRKCH, PRKCSH, PRKDC, PROSER2, PRPF3, PRPF6, PRRC2C, PSMF1, PTGES2, PTGES3, PTK2, PTP4A2, PTPRG, PUS7, RAB11FIP3, RAB3IP, RAB5A, RAB6A, RAD51B, RALA, RALGPS1, RALY, RAPGEF1, RARG,
RBM25, RCC1, REST, RFWD3, RHEB, RHOC, RMND1, RNASE12, RNASE3, RNF34, RNGTT, RPL7A, RPN1, RPN2, RPRD1A, RPRD2, RPS29, RPS6KB1, RSF1, RTN4, RUVBL2, S100A11, SAE1, SCD, SDK1,
SEC11A, SEL1L, SENP6, SERINC3, SERPINA2, SERPINA3, SF3B2, SH3D19, SHANK2, SHMT1, SIK3, SIL1, SIPA1L3, SLC25A2, SLC25A29, SLC38A10, SLC9A7, SMARCA4, SMYD3, SNRNP200, SNX4, SORT1, SPATA2L, SPATS2, SPIDR,
SPOPL, SPTSSB, SRBD1, SRGAP1, SRGAP2B, SRPK2, SSR3, ST8SIA6, STAG2, STIL, STK24, STK38, SULF2, SUPT6H, SVIL, SYPL1, SYTL2, TAOK3, TASOR2, TBC1D5, TBC1D9, TC2N, TCF7L2, TET3, TEX2,
TFDP2, THRB, TLK2, TMED8, TMEM120B, TMEM131, TMEM132A, TMEM135, TMEM184A, TMEM63A, TMLHE, TMPRSS4, TNKS2, TOGARAM1, TOM1L2, TOP2A, TP53BP1, TPD52L1, TPST1, TPT1, TRAPPC8, TRAPPC9, TRIO, TRPS1, TRRAP,
TSC22D1, TTC28, TTC6, TTL, TTLL10, TUBA1B, TUBA1C, TWSG1, TXNRD1, TYW1B, UACA, UBE2D2, UBE2O, UBE4A, UBR2, UBR4, UGGT2, UIMC1, ULK4, UNK, USP13, USP6NL, VAV3, VCP, VPS45,
VPS53, VTI1A, WAPL, WARS1, WDR4, WWOX, XRCC2, XRCC3, YME1L1, ZC3H14, ZCCHC14, ZFAND3, ZFHX3, ZFYVE16, ZMIZ1, ZMYND8, ZNF292, ZNF3, ZNF33A, ZNF37A, ZNF609, ZNF652, ZNF804B, ZSWIM5
